PPP1R26
Homo sapiens, CM4AI KOLF21J CRISPRi Gene Perturbation Atlas, Harmonizome

Up-regulated genes (214):
SUPT20HL2, SSTR3, CCL27, TSSK4, PHOSPHO2, BCL6B, SH2D1B, SLC39A8, MRPL47, GLUD2, NLRP8, ABCC3, DEPDC5, CRHBP, GARIN6, AKR1B10, RPL28, OR8A1, CFAP96, BARHL1, SRGN, ASB12, TMIGD3, C1orf54, RPS8,
UGT2B7, ASDURF, CHCHD2, CMKLR1, PSMA2, CLDN34, SNRPA1, ZIC4, CEACAM7, IRF4, ALPK1, CYP4F12, ST8SIA3, WNT16, FAM209B, SSR4, PCDHB13, MS4A13, ZFYVE1, NTN3, SCNN1B, BCL3, SCN1B, AQP1, ZSWIM2,
GJB2, IGIP, XRCC5, TXNDC17, PPP1R27, ERAP2, IL36G, RHBDL2, PRSS37, ZPLD1, C11orf87, PRAP1, ADAM17, GAS1, DNAAF6, OTP, CATSPERH, LIMD2, FYTTD1, MRGPRE, EFCAB12, MAP3K7CL, NCF1, CORO1A, RGPD4,
NDST4, PCDHB11, CCDC166, ARL16, ERVV-2, EIF3J, PI16, PRR4, TRPM1, MAN1B1, MPIG6B, GUSB, UQCC2, MS4A6E, CTAGE9, FYB1, STAB1, PRDM1, SMARCA1, CLIC2, MYO16, SBK3, CTRC, GP1BA, NRSN1,
CDC42EP5, NIBAN3, ROPN1B, TMEM178B, AMIGO3, LRG1, LY6G6C, PRR29, PRDM13, NR2F1, PCDHA2, CYP3A43, SLC38A8, BDKRB2, RLN3, COX7B2, SLC6A1, LIX1, ANKRD29, LST1, MYO1G, CCN5, FFAR4, MANEA, SLC10A6,
GUF1, KCTD18, LTF, RPS23, FKBP3, MARCHF10, SLC39A5, RHEB, OR51I2, OR51B5, SPIRE2, GRM6, EGFLAM, SIGLEC15, PAX9, NEK11, SERPINA11, S100G, OOSP1, CHAD, NLRP5, OTOP2, DMRT2, TRPC5OS, AQP7,
SIRPB2, SPINT3, C6orf141, POLR2I, ARHGAP36, PLA2G2C, MRPL44, IFITM1, TNRC6C, BTNL2, OPN4, PITHD1, C4orf50, CXorf58, CYP2E1, TBATA, SH3TC1, C10orf95, OPLAH, LMOD2, COX7B, EME2, HSP90AB1, CREM, MYT1L,
FAM228B, LSMEM1, PNMA5, ZNF575, CALHM2, FAM228A, CHI3L1, BHLHA9, LYRM7, H2BC3, MAPRE3, GPR68, FBL, DENND1B, RHOXF2, P2RY13, PNLDC1, ANKRD40CL, EXOC1L, PLVAP, ZNF534, TNFSF10, TDRD1, OR2A5, SDC3,
SPATA31C1, PEX5L, GRIA2, FLVCR1, SGCA, PSMD3, USH1G, HS3ST6, TEX35, SAMD9, FCGBP, CCR4, MYLK3, TMEM151A
